Gene set: MRE11
Organism: Homo sapiens
Source: Harmonizome dataset CM4AI KOLF21J CRISPRi Gene Perturbation Atlas
Set type: gene perturbation
Association: gene-gene perturbation associations by differential expression of gene A following perturbation of gene B
Measurement: gene expression by RNA-seq

Increased expression (248):
KLRK1, THRSP, CXCL2, BSX, C3orf22, PTGER4, C9orf152, PLK5, DLL4, SPINK13, PTGFR, RFPL2, MYOM3, OR8A1, BTN1A1, TNFRSF6B, FGL1, ADRB2, SLC35G5, KCNJ9, BMP8B, LRG1, MISP, FAM216B, CYP26A1,
NR4A3, DDX53, PRSS22, SMCO3, DHRS9, EBI3, TMEM184A, WFDC13, MSANTD1, SLC10A6, IL18R1, SLC22A6, VCX, TMC3, TMC2, WNT16, MPP4, ITIH6, KCNU1, NMUR1, SERTM1, NELL1, ENTHD1, LOC124905976, MGAT4D,
RHCE, STX19, MYEOV, TMEM190, LY6K, HTR3E, CFAP52, ASIC4, CAPN9, YPEL4, ZAR1, CSNK2A2IP, SAXO5, ANKRD42-DT, CFAP90, CFAP206, ALPG, GOLGA6L7, EIF2S3B, GBP3, OR2D2, STARD6, ABHD15, SIX2, TMPRSS11D,
HMGCLL1, ZACN, RASL10A, SLC5A9, SLC5A7, AKR7L, OR52H1, P2RY8, SLC22A16, MTNR1B, PGA5, FAM186B, C1QTNF9, C1QTNF8, TMEM235, AMBP, FOSL2, MAGEB1, PCDHB13, LIPH, C22orf42, CYP26B1, CHI3L2, ZNF703, MR1,
CLIC6, P2RX1, PDZRN4, RSAD2, KLK14, CCDC154, CFAP47, FSHR, IL17REL, MORC1, DCAF12L2, ANKRD55, TEKT5, VWA3B, HMGCS2, PCDHGA4, PCDHGA2, MUC19, WFDC1, KLF2, KLF9, CRYBB2, TAT, DPRX, PLEKHN1,
AQP8, DQX1, CTAGE15, OPRK1, KCNF1, BCL2A1, EPX, ETV3L, PPP1R27, FUT3, FSTL3, LRRC74B, LAMP3, CETP, SULT1C3, AGBL1, FKBP1C, SLC18A1, GJC2, SRD5A2, FOXS1, EIF4E1B, EIF3CL, POU3F3, NUTM2F,
GBX2, NKX6-2, LGALS12, TRIM7, TSPAN32, C11orf42, PTGDR, FCN3, ABLIM3, OXCT2, ZEB1, EIF4E, STRADA, LIPA, NPB, AARS1, PODNL1, PRPH2, MICAL2, PSMD1, MZF1, SERF1B, UBN2, MAGOHB, PIP4K2B,
CLCC1, CDK6, EPAS1, PLAC1, GSDMB, ARHGAP25, PLEKHA4, CAVIN4, UTP3, TMSB15A, DCAF15, ART5, DTWD2, ARR3, GPR87, SEMA6A, NLRP12, RXRB, FBXW10B, TLK1, AKR1B15, AKAP8L, CTDSP2, STAG3, KCNE5,
PNMA1, DOCK4, SPINDOC, AP2A1, WIF1, ZNF76, SIGMAR1, PIMREG, TBCK, GOLM1, C19orf44, TMEM47, IPO4, POU3F1, ABHD2, ATPAF1, H2BC11, ZIK1, CTBP1, GPT2, EDRF1, PGAP3, HJURP, IDH1, LMOD1,
FRMPD3, ZC2HC1A, UBE2Q1, STX1A, CHRNA7, MPHOSPH9, SUMF2, NAP1L1, BBS9, PRMT7, RPL32, POMZP3, FZD7, CFAP96, ADCY10, MSRB2, SMIM19, TTC38, CWC15, IRF9, SLC6A16, HHIP, CAPRIN2

Decreased expression (131):
- CDHR2 (cadherin related family member 2)
- C8orf48 (chromosome 8 open reading frame 48)
- KCNJ2 (potassium inwardly rectifying channel subfamily J member 2)
- PDE7B (phosphodiesterase 7B)
- TMC8 (transmembrane channel like 8)
- KLLN (killin, p53 regulated DNA replication inhibitor)
- FGF7 (fibroblast growth factor 7)
- PROM2 (prominin 2)
- ANXA9 (annexin A9)
- TRPM2 (transient receptor potential cation channel subfamily M member 2)
- GNG4 (G protein subunit gamma 4)
- CLIC2 (CLIC family member 2)
- CDHR4 (cadherin related family member 4)
- MUC1 (mucin 1, cell surface associated)
- SACK1A (scaffolding CK1 anchoring protein A)
- MYH2 (myosin heavy chain 2)
- LY6H (lymphocyte antigen 6 family member H)
- LAMA4 (laminin subunit alpha 4)
- C1QTNF1 (C1q and TNF related 1)
- SCN7A (sodium voltage-gated channel alpha subunit 7)
- KCNAB3 (potassium voltage-gated channel subfamily A regulatory beta subunit 3)
- OR2A14 (olfactory receptor family 2 subfamily A member 14)
- IRF8 (interferon regulatory factor 8)
- PCDHB14 (protocadherin beta 14)
- PCDHA4 (protocadherin alpha 4)
- MYBPHL (myosin binding protein H like)
- AP5S1 (adaptor related protein complex 5 subunit sigma 1)
- RIPOR1 (RHO family interacting cell polarization regulator 1)
- BHLHA15 (basic helix-loop-helix family member a15)
- GPR149 (G protein-coupled receptor 149)
- NOTCH4 (notch receptor 4)
- TMEM255A (transmembrane protein 255A)
- IL1A (interleukin 1 alpha)
- TMPPE (transmembrane protein with metallophosphoesterase domain)
- CCDC175 (coiled-coil domain containing 175)
- NOBOX (NOBOX oogenesis homeobox)
- ZNF750 (zinc finger protein 750)
- LHX2 (LIM homeobox 2)
- FNDC8 (fibronectin type III domain containing 8)
- APOBEC2 (apolipoprotein B mRNA editing enzyme catalytic subunit 2)
- PTPN22 (protein tyrosine phosphatase non-receptor type 22)
- TSPAN16 (tetraspanin 16)
- SEMA6D (semaphorin 6D)
- MASP1 (MBL associated serine protease 1)
- PDGFB (platelet derived growth factor subunit B)
- RANBP10 (RAN binding protein 10)
- FGFRL1 (fibroblast growth factor receptor like 1)
- CHD7 (chromodomain helicase DNA binding protein 7)
- C1orf226 (chromosome 1 open reading frame 226)
- ODAD4 (outer dynein arm docking complex subunit 4)
- TMEM231 (transmembrane protein 231)
- KCNAB1 (potassium voltage-gated channel subfamily A regulatory beta subunit 1)
- C1orf52 (chromosome 1 open reading frame 52)
- CCDC102A (coiled-coil domain containing 102A)
- AMIGO2 (adhesion molecule with Ig like domain 2)
- AKIRIN1 (akirin 1)
- CXXC4 (CXXC finger protein 4)
- SBSPON (somatomedin B and thrombospondin type 1 domain containing)
- MRE11 (MRE11 double strand break repair nuclease)
- HOOK3 (hook microtubule tethering protein 3)
- KDM3A (lysine demethylase 3A)
- APCDD1L (APC down-regulated 1 like)
- GAS1 (growth arrest specific 1)
- BORCS7 (BLOC-1 related complex subunit 7)
- NCMAP (non-compact myelin associated protein)
- TMEM191C (transmembrane protein 191C)
- GBA1 (glucosylceramidase beta 1)
- SLC49A3 (solute carrier family 49 member 3)
- SEMA3G (semaphorin 3G)
- MOGAT1 (monoacylglycerol O-acyltransferase 1)
- CCDC73 (coiled-coil domain containing 73)
- LGMN (legumain)
- SNTG2 (syntrophin gamma 2)
- CDS1 (CDP-diacylglycerol synthase 1)
- CAD (carbamoyl-phosphate synthetase 2, aspartate transcarbamylase, and dihydroorotase)
- CEBPD (CCAAT enhancer binding protein delta)
- CCDC88C (coiled-coil and HOOK domain protein 88C)
- SUN1 (Sad1 and UNC84 domain containing 1)
- VPS33A (VPS33A core subunit of CORVET and HOPS complexes)
- RNF157 (ring finger protein 157)
- GRIK2 (glutamate ionotropic receptor kainate type subunit 2)
- SMPDL3A (sphingomyelin phosphodiesterase acid like 3A)
- TGFB2 (transforming growth factor beta 2)
- ZNF674 (zinc finger protein 674)
- ZNF593 (zinc finger protein 593)
- IGF1 (insulin like growth factor 1)
- MAGEA4 (MAGE family member A4)
- LRRTM4 (leucine rich repeat transmembrane neuronal 4)
- ZNFX1 (zinc finger NFX1-type containing 1)
- EPC1 (enhancer of polycomb 1)
- AGGF1 (angiogenic factor with G-patch and FHA domains 1)
- KMT5C (lysine methyltransferase 5C)
- HSBP1L1 (heat shock factor binding protein 1 like 1)
- FOXJ1 (forkhead box J1)
- PRICKLE3 (prickle planar cell polarity protein 3)
- PCDHGA5 (protocadherin gamma subfamily A, 5)
- INHBE (inhibin subunit beta E)
- ZIC5 (Zic family zinc finger 5)
- TESK1 (testis associated actin remodelling kinase 1)
- XKR5 (XK related 5)
- ELMO3 (engulfment and cell motility 3)
- H2BC8 (H2B clustered histone 8)
- ACTL6B (actin like 6B)
- ORAI2 (ORAI calcium release-activated calcium modulator 2)
- SGSM2 (small G protein signaling modulator 2)
- EEPD1 (endonuclease/exonuclease/phosphatase family domain containing 1)
- DIPK2A (divergent protein kinase domain 2A)
- CCS (copper chaperone for superoxide dismutase)
- VPS37A (VPS37A subunit of ESCRT-I)
- DNER (delta/notch like EGF repeat containing)
- PIP5K1A (phosphatidylinositol-4-phosphate 5-kinase type 1 alpha)
- PAPOLA (poly(A) polymerase alpha)
- ZNF444 (zinc finger protein 444)
- RACGAP1 (Rac GTPase activating protein 1)
- MIS18A (MIS18 kinetochore protein A)
- PHF2 (PHD finger protein 2)
- FOXJ3 (forkhead box J3)
- PGAM1 (phosphoglycerate mutase 1)
- KDM2A (lysine demethylase 2A)
- TMEM240 (transmembrane protein 240)
- TANGO2 (transport and golgi organization 2 homolog)
- YPEL2 (yippee like 2)
- NDUFAF7 (NADH:ubiquinone oxidoreductase complex assembly factor 7)
- H1-5 (H1.5 linker histone, cluster member)
- C1orf94 (chromosome 1 open reading frame 94)
- LIPT1 (lipoyltransferase 1)
- TTC3 (tetratricopeptide repeat domain 3)
- GPC3 (glypican 3)
- GALNT18 (polypeptide N-acetylgalactosaminyltransferase 18)
- NKX1-2 (NK1 homeobox 2)
- NEXMIF (neurite extension and migration factor)
